Gene set: ELF5 overexpression GSE30405 mcf7:423
Species: Homo sapiens
Database: Enrichr library MCF7 Perturbations from GEO
Study: GSE30405
Set type: genes differentially expressed in MCF7 cells after a perturbation
Resource: http://www.ncbi.nlm.nih.gov/geo/

Up-regulated or higher (217):
VGLL1 SNRPF GRN PDRG1 CHCHD2 MIF SLC35F2 RBX1 SSR4 TTLL1 BLNK DHODH COX7C RERG MGLL NMRAL2P RPS28 TMEM126A MIR1307 SERPINB8 RPP21 RILPL2 CLGN RIT1 LAMP3
SEC11C MFSD2A CMTM8 TIMM17B ULBP1 TXNL4B HMOX1 TSPYL2 LSM10 MRPL24 GDF15 PLAAT3 H2BC12 FAM107B NUPR1 NTN4 NDUFA2 ARRDC4 SLC7A2 TST SNHG17 MYO18A ZFAS1 CCDC88C MED31
RNU5A-1 WARS1 TMEM222 GABARAPL1 PCK2 ACE2 TMEM18 RPL36AL FTL PFKFB3 OSGIN1 UBL5 ARHGDIB HSP90AA6P LRATD2 TFF1 COX8A ZNF587 MIR520B STX5 MRPS24 DHRS2 ZMAT3 SLC7A11 ZNF578
DNAJB9 TFE3 UBR4 RPS12 CHAC1 ARMCX1 VTCN1 S100A9 RPS27 OR4N4 RAB39B GPT2 RND1 MIR519B ABCG1 SEC61G NDUFS6 SNORD58B BCORP1 SLC6A9 MACC1 CD82 PCOTH S100P GRHL3
SAMD12 MRPL20 PSAT1 SDCBP HINT1 NDUFA6 IGFBP5 OPN1MW HINT2 NDUFC1 RASSF1 RPS13 ATP2A3 RPL23P8 AHCYL2 DNPH1 C15orf61 POP7 PLAAT4 PHGDH CARD6 CYP4Z1 BRF2 DEPTOR BLVRB
COMMD6 ALDH1L2 ATG13 RNF114 CDKN1A ERN1 ATP2C2 SEC61B CEBPB CRISP3 RBMY2EP DDIT4 GRAMD2A MGP SLC7A8 CIAO2B DDIT3 NPC2 PWARSN PSMB8 RPS5 MCFD2 SPINK4 MTLN COTL1
TMEM208 ATP6V0B ZFAND2A ICA1 DEDD2 OR13C4 KRTCAP2 TRAPPC6A NDUFA1 GADD45A GAGE2E NOPCHAP1 GTF2A2 TRAPPC2L GLA VDR C12orf57 POLR1H TMEM14B SDF2L1 METAP1D COXFA4 EPB41L4A-AS1 SERPINA3 TFF3
ELF5 FAM162A RPLP2 CA5BP1 DDTL CREB3L2 EIF4EBP1 FABP5P3 SMDT1 GRPR TMEM167B GLRX PSMB6 RPS6KA5 CAPG CHPF B4GALT1 NENF NDUFAF1 LCN2 WDR83OS GRIK3 PMAIP1 BTN3A3 KLHL24
FAS MGST3 RPS10 ATP6V1F ATP5MK HERPUD1 POP5 SLIRP TMEM258 CYFIP2 SUPT4H1 GOLT1A SELENOK ASAH1 NIBAN1 CST1 ASNS

Down-regulated or lower (383):
ACAD11, ACAT2, ADAMTS1, ADAMTS19, ADARB1, AGR2, AHNAK, AJUBA, AKAP5, AKTIP, AMTN, ANK3, ANKRD1, ANKRD30A, ANKRD36, ANKRD36C, ANKRD50, ANLN, ANXA1, ANXA3, ANXA6, AOX1, AP1S3, APBB2, APOBEC3B,
ARGLU1, ARID5B, ARSJ, ASB9, ASPM, ATAD5, ATP1B1, ATP2B4, ATP6V0A4, ATP8B2, BANK1, BMP5, BMPR1B, BPIFA4P, BRINP3, BUB1, C18orf54, C9orf152, CAB39L, CACNG4, CALCR, CALM2, CAPS2, CASP14, CCDC14,
CCDC83, CCL4, CCN1, CCNE2, CCR6, CDC23, CDC7, CDCA3, CDCA7, CDH18, CDK1, CENPE, CENPI, CEP152, CEP57L1, CFAP206, CFL2, CHST11, CKAP2L, CLDN1, CLIP4, CLK4, CLMN, CNN2, COL12A1,
COL3A1, CP, CPM, CRIP2, CRISPLD1, CRISPLD2, CTDSPL, CTNNAL1, CTSV, CWC27, CXCL12, CYP4F22, DDAH1, DDX11, DDX12P, DDX60, DIO2, DIPK1A, DKK1, DLEU2, DNMT3B, DOCK10, DOCK11, DTNA, E2F8,
EDN1, EFEMP1, EFNB2, EGR1, EHHADH, EIF4A2, ELOVL2, EMP1, EPB41L1, EPB41L2, ESCO2, FAM111B, FAM171B, FAM234B, FANCB, FANCD2, FBXL20, FER1L4, FGFR2, FHL1, FIGN, FIRRM, FOS, FRMD3, FRMD6,
FUT8, FUT9, GBA2, GDPD3, GPC6, GPR137C, GPR37, GRAMD1C, GRB14, GSTM1, GSTM4, GYG2, H1-3, H2AC11, H3C8, HAS2, HCAR1, HEG1, HELLS, HERC3, HPS3, IFI44, IFIT1, IFIT2, IL17RB,
INE1, JUN, KANK2, KAT2B, KCNH7, KCNJ3, KCNJ8, KCNK2, KCTD6, KIAA1210, KIF14, KIF15, KIF18A, KIF20B, KIF23, KITLG, KLF10, KLF6, KLHL5, LACTB, LAMB1, LHX1, LIG4, LINC00052, LINC00472,
LINC01356, LMO7, LOC284379, LOC388022, LOC642846, LOXL2, LPCAT2, LRIG3, LUC7L3, LY6G5B, LYN, LYPD6, LYPD6B, LYZL2, MALAT1, MAP3K1, MATN2, MCM10, MEGF9, MERTK, MET, MID1, MIR16-2, MIR1915HG, MIR21,
MIR29C, MIS18BP1, MLLT3, MRE11, MYBL1, MYO1B, MYPN, NAALADL2, NECAB1, NECTIN3, NPNT, NPR3, NPY5R, NR4A1, NRCAM, NRP1, NRXN3, NUAK1, OTULINL, OVOS2P, PALMD, PAPSS2, PBK, PCDH17, PCID2,
PDE3B, PDE5A, PDLIM7, PGM2L1, PIK3C2G, PIK3R1, PIP4P2, PLAC8, PLK2, PLPPR5, PNN, POF1B, POLQ, PPL, PPP1R3C, PRICKLE1, PRO2012, PRP4K, PRSS40A, PSG4, PSG5, PSG7, PSRC1, PWWP3B, PZP,
QKI, RAB27B, RAB30, RAD51AP1, RAPGEFL1, RARG, RASA3, RASD1, RBM8A, RBPMS, RDX, RETREG1, RHOB, RIGI, RPGRIP1L, RPS6KA3, RUNX1T1, SAMD15, SAMD9, SCHIP1, SCIN, SEMA3D, SEMA3E, SEMA4C, SEPTIN10,
SLC18B1, SLC35G1, SLC6A14, SLITRK6, SMYD2, SNAI2, SNHG1, SNORA1, SNORA20, SNORA21, SNORA23, SNORA27, SNORA29, SNORA33, SNORA38, SNORA3A, SNORA3B, SNORA4, SNORA55, SNORA56, SNORA6, SNORA62, SNORA75, SNORA7B, SNORA8,
SNORD105, SNORD117, SNORD12C, SNORD14C, SNORD14E, SNORD1A, SNORD20, SNORD21, SNORD22, SNORD25, SNORD26, SNORD27, SNORD28, SNORD29, SNORD30, SNORD34, SNORD35A, SNORD36A, SNORD36B, SNORD37, SNORD38A, SNORD42A, SNORD42B, SNORD44, SNORD45A,
SNORD49A, SNORD4A, SNORD4B, SNORD5, SNORD50B, SNORD52, SNORD59A, SNORD59B, SNORD6, SNORD75, SNORD77, SNORD78, SNORD79, SNORD80, SNORD82, SNORD96A, SNRPA1, SPAG5, SRGAP1, ST3GAL1, ST6GALNAC2, ST8SIA4, STC1, STX2, SULF1,
SYCP2, SYDE2, SYNPO2, SYTL2, SYTL4, TAS2R19, TCF7L2, TCTN2, TFAP2A, TFPI, TGFB2, TM4SF18, TMEM156, TMEM64, TMT1A, TNFSF10, TNS3, TRAF5, TRERF1, TRPC6, UGDH, VAT1L, VAV3, WDR76, WEE1,
XRCC2, ZBED5, ZGRF1, ZNF321P, ZNF615, ZNF726, ZNF860, ZWINT
